Gene list: NR2C2 knockdown 96h HT29
Species: Homo sapiens
Database: Enrichr library L1000 Kinase and GPCR Perturbations
Set type: genes differentially expressed after knockdown, knockout, mutation or overexpression of the named gene
Resource: https://clue.io/

Up-regulated or higher (300):
TUBB7P, AP4S1, GATA1, RNF40, TNK2, TTLL3, NRF1, DRD4, CASS4, STAT5B, TAOK2, RPL39L, ZNF550, KCNC4, PREX2, GPR31, MRPL20, GIPR, MED18, TAF7L, TXNL4B, MKRN3, RPS2P45, NRIP2, RGSL1,
VWA7, DEFB126, SLC38A7, RIF1, DLX6, H2BC10, MRPS18C, RBM48, GRIN1, HCG9, CRYBA4, CRX, OXCT2, VAC14, CNGB1, ACSM1, GPR173, BTNL2, CDKN2A-AS1, SNTB2, RGS14, CRYGA, FCAR, IDUA, PIWIL2,
CYP2D6, SLC6A13, H4C2, CA5B, ADRA1D, ERI3, SLC6A7, LRRN2, KLRC4, HTT, DNAH17, RUNX1, SEC14L3, DSTYK, LRRC3, KCNK7, RAB3GAP2, NTSR1, CEBPB, PKLR, GPR37L1, MFNG, PYGO1, KIAA0509, TACR3,
PDE4D, IFNB1, POU3F3, DKFZP434A062, KCNV2, GNAT1, LOC100129648, EMC1, ARHGEF15, TPT1P8, MGAT5, AVP, IKZF4, NR1H2, GJA8, E2F2, BMP10, CXCR3, ZNF549, TP53AIP1, DRD3, ANGEL2, QPCTL, GSTM1, ADM2,
DNAJC16, MPL, CCKAR, NCOR2, H2AC4, KLK14, SLC9A3, ITGB3, SMARCAL1, PCDHGA3, LCAT, CDHR5, RIN3, SPEF1, GLRA1, LOC100131532, ACR, GPR6, PDHA2, CCT8L2, ZSCAN32, IKZF1, PRDM13, SARDH, DDX4,
SLC49A3, PDPK1, MLL4, GSTM2, SQSTM1, MVB12B, YIPF4, MAPK11, FSTL4, FASLG, PCDHGA1, CDK13, ACTB, NOVA2, SH2B1, ARR3, PDZD7, HEYL, LPAL2, GFRA3, TSSK1B, MAPRE2, CSTF1, WNT1, CAMK4,
CHRM5, NUP205, GP9, CBLB, MED20, WDR91, C11orf68, TNPO3, DTNB, ORC5, NT5M, CDKAL1, KRT37, HLA-DRB4, GUCY2D, UMPS, ZNF3, AGAP2, KCNQ4, CREBBP, MRPL3, ZNF671, MYLK, PPP1R37, OPRL1,
NDOR1, CRYBB3, NPAT, PAPOLG, RSPH6A, MRPS15, WIPF1, EXOC6B, ELOA2, HOXA6, ROBO4, ACTR8, CTAGE11P, SLC22A6, KPNA1, DLGAP2, IRGC, MCPH1, GPR25, EPB41, FOXD2, ZKSCAN8, EXTL1, COQ8B, GNAI1,
TULP2, P2RY4, SZT2, EFNA2, FETUB, ZNF419, LOC100507164, CFAP74, FOXL1, WDR18, WDR25, GRIA4, LINC00837, CD40LG, DDX28, MCHR1, HOXB8, TACR1, ANKMY1, MED31, ZSCAN12, ZSWIM1, ZNF576, C1orf50, SAA3P,
PTPN1, PSKH1, KCNJ4, ABCF2, TNFSF11, SMPD1, GNB5, ALOXE3, PBOV1, GATA3, NOL10, TMEM121, GPR75, FOXP3, ZNF79, PLSCR2, BOK, H4C4, ZER1, CHRNB3, POU6F1, EEF1AKMT2, OSBPL7, RDH8, SLC38A3,
KPLCE, KRT35, MT4, MAST2, ZNF771, GOSR2, TESPA1, MTNR1B, ZNF221, HRC, LZTS1, PRPS1L1, SNX29P2, H2BC3, AFF3, HNF4A, KDM5A, ULK4, ASTE1, TCP10L, RAP1GAP, TRPC2, NAT8B, MAMLD1, THPO,
APBA3, MED8, CDK5R1, GRIK4, CNOT4, ERICH1, PPIEL, PACC1, PPIAL4A, KANSL3, PDE7B, CDC14A, RSU1, RGS12, CMKLR2, ATG3, INPP5B, TBX10, SCNN1D, OPN1SW, PTGER1, GNAT2, DRD2, FOXL2, DHX34

Down-regulated or lower (300):
ABCC9, ABCD4, ACADS, ACADVL, ACKR5, ADAM3A, ADAM5, ADAMTS13, ADAMTSL3, ADGRF1, ADORA1, ADRB3, AKAP6, AMOT, ANXA2, AQP6, ARHGEF5, ARMC7, ATP2C2, ATP5F1B, BAG4, BAK1, BICDL1, BLCAP, BTN2A2,
BTN2A3P, C9orf40, CACNA1G, CADM4, CALCR, CAMK2G, CAMSAP1, CASC3, CCHCR1, CD300C, CD63, CD80, CDC25B, CDH18, CDH20, CDK20, CDKN2A, CDS1, CELSR3, CENPM, CEP162, CEP250, CFAP43, CHRNB4, CHST8,
CNOT8, COG2, COG7, COL13A1, CR1, CRYBA1, CT55, CTNNA1, CYCS, CYLC1, CYSLTR2, DAP, DDX27, DHPS, DKFZP586I1420, DLD, DLG1, DLX4, DMRT1, DNAH9, DNM1, DNMT1, E2F1, EEA1, EEF1A1,
EEF1G, EFCAB11, EIF5, ERBB3, ERC2-IT1, ETV3, EXOC7, FAAP100, FAM120C, FAM149B1, FAM193B, FAM32A, FEM1B, FEV, FGF5, FOXN3-AS2, FXR2, GABRR2, GAGE1, GALK2, GDNF, GFPT1, GLP1R, GNAS, GNAT3,
GPKOW, GPR137, GPR157, GPR50, GRTP1, GSTA3, GTPBP1, HACD3, HACL2, HEMK1, HERPUD1, HES2, HMGXB4, HNRNPDL, HNRNPH3, HSP90B1, HTR5A, HYDIN, IL5RA, ILK, INPP5J, INVS, ITGB1, ITPK1, ITSN1,
JMJD6, JMJD7, KCNA4, KCNE1, KCTD2, KHDC4, KLHL35, KRT32, LCT, LILRA1, LMTK1, LOC100130331, LOC100506571, LOC100506653, LOC100507009, LOC145678, LOC220077, LOC257152, LOC400084, LOC441204, LPAR2, LRRC14, LRRC8E, MACROH2A1, MADD,
MATN1, MBL1P, MC2R, MEF2D, METTL25B, MILR1, MIOS, MMP24, MMP27, MYCNOS, MYO15A, MYOD1, N4BP2L1, NACA, NACA4P, NAGA, NDST2, NDST4, NECTIN1, NFATC4, NHLRC2, NIN, NOL7, NOS1AP, NPAS3,
NPHP4, NPTXR, NR4A3, NR6A1, OAZ1, OCEL1, OGFOD3, OR7E19P, OTUD7B, P3H3, PAN2, PAX3, PAXBP1, PBRM1, PDGFRA, PEAK1, PGAM1, PHF2, PHF8, PIWIL1, PKMYT1, PLAAT2, PLEKHS1, PPFIA4, PPIA,
PPM1A, PPP2R5B, PPP3CB, PSAP, PTGER3, PTK2, PTPN21, RAB11FIP2, RAC2, RBM34, RBMXL2, RCE1, RECQL5, REL, RGS7, RNH1, RNLS, ROS1, RPL10, RPL12, RPL17, RPL19, RPL23A, RPL3, RPL41,
RPL7A, RPLP1, RPS10, RPS12, RPS15, RPS18, RPS20, RPS3, RPS4X, RRH, RSRC2, RUSC1, SAP30, SCAPER, SCTR, SEMA3F, SEPHS1, SIGLEC7, SIRPB1, SIRT5, SLC18A1, SLC19A1, SLC24A1, SLC35C1, SLC6A2,
SLC8A2, SMG6, SMIM2, SNX16, SPAG8, SPIDR, SRF, SRGAP3, SUZ12, SYNGR1, TAFAZZIN, TAS2R16, TAS2R7, TBC1D1, TBC1D29P, TBC1D30, TCL6, TDRD1, TDRD3, TFDP3, TIMELESS, TLX1, TMEM94, TNFRSF21, TNFSF9,
TPI1, TRAPPC9, TRIO, TRIOBP, TRMT9B, TRPC5, TRPV5, TUBA8, UNC45A, UNC93A, UPF3A, VENTXP1, VPS37C, VPS45, VSIG10, WNT8B, XCR1, YBX2, ZBTB25, ZBTB39, ZFHX2, ZFP36, ZMYM5, ZNF384, ZNF518A
